Set: Deferiprone-500 mg/kg in Water-Rat-Liver-1d
Species: Rattus norvegicus
Database: Enrichr library DrugMatrix
Set type: genes differentially expressed in rat or human cells and tissues after a compound
Resource: https://ntp.niehs.nih.gov/drugmatrix/

Up-regulated or higher (306):
Aadat, Abcb6, Acaa2, Acadl, Acadm, Acads, Ace, Acox1, Acsl1, Acsm2, Actl6a, Acy1, Adamtsl4, Adh1c, Adora3, Akr1a1, Akr1c14, Akr1d1, Akr7a3, Alad, Amacr, Amfr, Ang, Anpep, Aox1,
Ap2m1, Apoc1, Apoe, Araf, Arg1, Arhgap21, As3mt, Asgr2, Tat, Atp5f1c, Atp5mc2, Atp5mf, Atp5pb, Atp5po, Azgp1, Baat, Babam2, Bcap31, Bet1, Brk1, Brox, C18h18orf32, C1qbp, C3, C4bpa,
C4bpb, Calm2, Cct2, Cd63, Cdh1, Cenpi, Cept1, Ces1c, Cfi, Cfl1, Chpt1, Chst10, Clk4, Clta, Cnn3, Cnp, Commd5, Commd6, Cops4, Coq3, Cox5a, Cox7b, Cstb, Cul3, Cxcl9,
Cyb5a, Cyp2c22, Cyp2e1, Cyp3a18, Cyp3a23-3a1, Cyp4f6, Dek, Dnaja2, Dnajc3, Dpyd, Dstn, Ece1, Eci3, Ehhadh, Eif2s1, Eif2s2, Eif4a1, Eif5b-ps1, Emc3, Ephx1, Erap1, Ewsr1, F5, Fabp2, Fbxw5,
Fgb, Fkbp1a, Fmo5, G0s2, Gclc, Gclm, Gjb1, Gk, Glod5, Glrx3, Gnai3, Gnpnat1, Gsr, Gstm1, Gstp1, Gstt3, Hacl1, Hdip1, Helz2, Hibch, Hmga2, Hmgb1, Hmgcr, Hp, Hprt1,
Hrg, Hsd17b10, Hsd17b2, Hsd17b6, Hspa5, Hspe1, Hypk, Ibsp, Id2, Ifrd1, Inhbe, Irf7, Irf9, Jagn1, Kdelr1, Kdelr2, Pnp, Kmo, Krcc1, Lactb2, Ldha, Lgals8, Lipc, LOC120101643, Lrpprc,
Lyz2, Macroh2a1, Manf, Maob, Map2k5, Memo1, Mgat3, Mgmt, Mlycd, Mmp14, Mrpl18, Mrpl53, Mrps28, Nae1, Napa, Ndufa3, Nfe2l2, Nifk, Nlgn2, Nop10, Nop9, Nqo1, Nsun2, Nudt4, Oas1k,
Orm1, Os9, Osgin1, Pah, Papolb, Pdcd2, Pdcd6ip, Pdia4, Pdia5, Pdlim1, Pecr, Pgam1, Pgrmc1, Phlda3, Plaat3, Plac8, Plcg1, Plpbp, Pls3, Pnpt1, Pon1, Popdc2, Ppa1, Ppif, Ppp4r3a,
Prdx1, Psma5, Psmb10, Psmb3, Psmb4, Psmb9, Psmc1, Psmc2, Psmd2, Psme1, Psme2, Ptcd3, Pts, Rab11a, Rack1, Ran, Ranbp9, Rbbp7, Rbis, Rbm10, Rbm8a, Rcl1, RGD1309362, RGD1561181, RGD1564906,
RGD1565889, Rheb, Rhoa, Rida, Rpl10, Rpl29, Rpl32, Rpl35a, Rps10, Rps15, Rps17, Rps3a, Rps5, Rps6, Rps7-ps20, Rps8, Rpsa, RT1-Da, Rtcb, S100a4, S100g, Sdc2, Sdf2l1, Sdhd, Sec11a,
Sec23b, Sephs2, Septin2, Serpina10, Serpina3c, Serpina3m, Sert1, Slc10a1, Slc22a18, Slc25a3, Slc27a2, Smad5, Sod1, Sorbs1, Srsf11, Srsf3, Srsf5, Sult1a1, SULT1C1, Sult1e1, Sult2a1, Tacr1, Tars1, Tbce, Tcp1,
Tfam, Tgoln2, Timm10, Timm8a1, Tm9sf2, Tmed2, Tmed9, Tmem14c, Tmem50a, Tmem97, Tnf, Tpt1, Trim5, Tsku, Tst, Txndc12, Ube2l6, Ufsp2, Ugdh, Ugp2, UGT1A6, Ugt2b15, Uqcrh, Urah, Uso1,
Usp14, Usp18, Usp33, Vmp1, Ywhae, Zc3h15-ps3

Down-regulated or lower (294):
A2m Abcb11 Abhd14b Abhd8 Abi1 Acly Acp2 Acsl4 Acss2 Adi1 Adipor2 Adtrp Alas2 Alb Aldh3a2 Anapc5 Ankrd13c Apcs Apoa1 Apoa2 Apoa5 Arhgef19 Arl8b Asic3 Atp5f1d
Atp5mc1 Atp5mc3 Atp6ap2 Avpr1a Bckdhb Bkgd Bnip3l Bsg Btbd1 C13h1orf115 C9 Ca3 Carhsp1 Cavin3 Ccl6 Cd14 Cd74 Cdc42 Cdc50a Cdo1 Ceacam9 Cebpa Cela1 Ces1e CES5
Cib1 Cideb Cisd1 Clp1 Clpx Clu Coa5 Comt Cops9 Cox7a2l Cp Cpb2 Cpn1 Cpq Cpt1a Creg1 Cth Ctla2a Ctsf Cxxc5 Cyp1a2 Cyp2c11 Cyp51 Cyp7a1 Dcxr
Ddc Degs1 Dgat2 Dio1 Dlc1 Dnajc15 Dnpep Dohh Dpagt1 Dpys Dusp2 Efr3a Ei24 Emc10 Enpp1 Enpp3 Ephx2 Erp29 Esd Etf1 Ethe1 F10 Fabp1 Fabp7 Fads1
Fads2 Fasn Fbxo9 Fcna Fetub Fmo1 Fth1 G6pc1 Gadd45gip1 Gamt Gars1 Gbe1 Gc Gda Ghdc Glul Gmppa Gnb1 Gnmt Gpha2 Grhpr Gsta3 Gys2 Hadh Hao2
Havcr1 Hbs1l Hmgn1 HSD3B Hspb3 Idi1 Inmt Insig2 Itih3 Itih4 Kank1 Katnbl1 Kcna2 Klf9 Kynu Lage3 Lamp1 Lamp2 Lamtor2 Lcat Ldhal1 Lhpp Lias Lman1 LOC685548
Lrp1 Macrod1 Mbl1 Mgst1 Mpc1 Mpnd Mrfap1 Mrpl10 Mrps11 Mrps12 Mrps16 Mrps24 Mrps25 Mrps5 Mrps7 Msmo1 Mtarc1 Mxd4 Ndufa5 Ndufb10 Ndufb11 Ndufb5 Ndufs7 Nfatc4 Nfib
Nipsnap3a Nit1 Nme2 Nr1h3 Nrep Nt5e Oaf P4hb Pacc1 Park7 Pccb Pck1 Pdia3 Peli1 Pemt Perp Pex19 Pgap6 Pigr Pkig Pklr Plau Plbd2 Plg Plpp3
Pmvk Pnrc1 Pnrc2 Ppp1r3c Prdx4 Prelid1 Prodh2 Psma4 Pttg1ip Pxmp2 Rai14 Rarres2 Rcbtb2 Rdh7 Reln Retsat RGD1565157 Rnase4 Rnasek Rnf10 Rpl12 Rpl18 Rpl23 Rpl39 Rpl6
Rpp14 Rps11 Rps20 Rrp7a S100a16 S100b Sar1b Scp2 Sdf4 Sdhb Secisbp2l Selenop Serf2 Serp1 Serpina11 Serpina3n Serpini2 Sft2d2 Shmt2 Sigmar1 Slc17a5 Slc25a10 Slc37a4 Slc66a2 Slc6a13
Smim14 Snw1 Sparc Spp2 Sqor Srd5a1 Ssna1 Ssr2 Ssx2ip St3gal6 Stard10 Stmn1 Swi5 Taldo1 Tarbp2 Timm13 Tln2 Tmbim6 Tmem176a Tmem205 Tmem53 Tprg1l Tram1 Trap1 Trappc5
Trnt1 Tsc22d1 Tspan31 Ttc13 Tubb4b Txnip Upb1 Vamp4 Vkorc1 Vps51 Vtn Wbp1l Wbp2 Wfdc2 Xylb Yipf1 Zfand6 Zfp36l1 Znrf1
